# CPC004 VCAP 6H-bithionate sodium-10.0

Organism: Homo sapiens
Source: Enrichr library LINCS L1000 Chem Pert
Set type: genes differentially expressed after treatment with a drug or compound
Resource: https://clue.io/

Up-regulated or higher (27):
ALG8, CRYGB, CNOT8, LILRA6, DUSP14, H2BC11, PLS1, GNB1L, G6PC2, CASP10, ATG12, TIMELESS, PLEKHH3, EBNA1BP2, CRYGA, CIB2, OLFML2B, CCDC144A, EHMT1, ZXDC, IFNA2, ABI2, JMJD6, ACTB, AKR1C1,
CRYGC, EEF1D

Down-regulated or lower (13):
- ANKRA2 (ankyrin repeat family A member 2)
- APBA1 (amyloid beta precursor protein binding family A member 1)
- B4GALT7 (beta-1,4-galactosyltransferase 7)
- BAHCC1 (BAH domain and coiled-coil containing 1)
- C6orf62 (chromosome 6 open reading frame 62)
- CCNC (cyclin C)
- CYP51A1 (cytochrome P450 family 51 subfamily A member 1)
- DMWD (DM1 locus, WD repeat containing)
- DPP6 (dipeptidyl peptidase like 6)
- DPY19L2P2 (DPY19L2 pseudogene 2)
- DPYD (dihydropyrimidine dehydrogenase)
- EPOR (erythropoietin receptor)
- RABEPK (Rab9 effector protein with kelch motifs)
